# BAY1125976_Hs 766T

Organism: Homo sapiens
Source: Harmonizome dataset Tahoe Therapeutics Tahoe 100M Perturbation Atlas
Set type: drug perturbation
Association: gene-drug perturbation associations by differential expression of gene following drug perturbation
Measurement: gene expression by RNA-seq

BAY1125976 perturbation in Hs 766T cell line (Tahoe Therapeutics)

Increased expression (100):
MYH9, MT2A, RPS12, TPT1, RPS3, PLEC, RPL37A, PPP1R15A, HSP90AA1, HSP90AB1, TMSB10, HSP90B1, NAP1L1, RPL26, RPS19, ENO1, RPS8, RPL31, ANGPTL4, NPM1, RPL12, RPL13A, VCL, EIF2S2, DSCAM,
RPL37, ASPH, TPM3, RPL36, RPS17, TMSB4X, ANXA1, RPLP2, RPS27A, SRRM2, SET, NFATC2, NUMA1, RACK1, RPL17-C18orf32, RPLP1, RPL7A, RPS25, TOP1, SQSTM1, RPL35, PSMA7, RPL19, EHBP1L1, CLU,
MBNL1, HNRNPH1, RPS2, SMAD3, DUSP6, RPL9, RPS15A, MT1E, RPL3, RPL23, RRBP1, SAMD9, CD9, ADM, RPS27, RPS24, ARGLU1, RPL7, EEF1D, EIF5B, NACA, CAVIN1, ALDH3A1, HSPA1A, RPS14,
HNRNPA1, HSPA8, IRS2, CRIM1, HLA-B, RPS4X, RPL4, HYOU1, DNAJC5, ATP5MK, CTNND1, SLC25A37, RPL27, ZC3HAV1, CTTN, CALM2, RBM25, CAPRIN2, PTMA, LOC102724023, NFE2L1, FAM107B, PDIA3, SKP1, ERRFI1

Decreased expression (100):
CD55, STC1, IL1RAPL1, PDE4D, GAPDH, MTSS1, IGF2, NDRG1, DPYD, RAI14, RPS21, FLNB, PODXL, KCNMA1, POTEF, TIMP3, SULF1, DDX60L, MEF2A, PALLD, ITCH, RICTOR, PTK2, PSD3, THSD4,
AKAP13, HSPG2, FTH1, ZMYND8, TRIO, N4BP2L2, CEMIP, MACF1, HMGA2, SOD2, CD44, UTRN, PHLDB2, DOCK9, ALCAM, MDK, APLP2, RABGAP1L, ITGA2, FUT8, HERC4, PLS3, OSMR, CDH11, BCAR3,
S100A10, MAML2, SH3BGRL3, FOXP1, RASAL2, LY6E, LAMC2, ABI3BP, LRRC8C, EXOC4, SMYD3, ERC2, MAP4K4, AOPEP, TGM2, UBC, CYB5R3, DUSP4, ANTXR2, RERE, SLC35F3, LMO7, ZEB1, CMIP, RBM39,
ASAP1, DGKH, CDK6, JMJD1C, FOXO1, LRRFIP1, UBE2H, CD99, DKK1, GPRC5A, MT1X, PTPN12, ADAMTS6, EXT1, MYOF, ATP2B4, KCNK1, LAMA5, NFAT5, SH3PXD2A, RAP1B, PCDH1, TSC22D1, SNX9, RCOR1
